Gene set: BRD-K10991887
Species: Homo sapiens
Database: Harmonizome dataset LINCS L1000 CMAP Chemical Perturbation Consensus Signatures
Set type: small molecule perturbation
Association: gene-small molecule associations by differential expression of gene following small molecule perturbation
Measurement: gene expression by L1000 assay

Increased expression (45):
CASK, SLC22A5, AKR7A2, GALNS, AKR7A3, MLYCD, PHKG2, KIF17, TINAGL1, RALGDS, FLI1, SYT13, TOB1, CCND3, CLUHP3, BMX, TMEM131, PRAMEF10, MXD1, SNTB2, BCL2L10, PRODH, IL17RA, CD300C, MCM3AP,
NFKBIB, LRPAP1, SLC3A1, GOLIM4, ISYNA1, DRC11, TRIM38, DEFA6, NUP107, JMJD6, GALNT11, RDH5, PHKA2, ADGRB1, ARHGAP25, MTSS1, ZNF264, GPRC5C, EIF4G3, CDK20

Decreased expression (29):
- GAPDH (glyceraldehyde-3-phosphate dehydrogenase)
- RPS25 (ribosomal protein S25)
- RPS10 (ribosomal protein S10)
- RPLP0 (ribosomal protein lateral stalk subunit P0)
- RPL12 (ribosomal protein L12)
- RPLP1 (ribosomal protein lateral stalk subunit P1)
- RPS6 (ribosomal protein S6)
- RPS14 (ribosomal protein S14)
- RPSA (ribosomal protein SA)
- RPS18 (ribosomal protein S18)
- RPL37A (ribosomal protein L37a)
- RPL6 (ribosomal protein L6)
- RPS16 (ribosomal protein S16)
- RPL8 (ribosomal protein L8)
- PDGFRB (platelet derived growth factor receptor beta)
- EPB41L4B (erythrocyte membrane protein band 4.1 like 4B)
- GNPAT (glyceronephosphate O-acyltransferase)
- PPIA (peptidylprolyl isomerase A)
- RPL7A (ribosomal protein L7a)
- UROS (uroporphyrinogen III synthase)
- RPL23A (ribosomal protein L23a)
- RPL32 (ribosomal protein L32)
- CLTA (clathrin light chain A)
- DPYD (dihydropyrimidine dehydrogenase)
- G3BP1 (G3BP stress granule assembly factor 1)
- RNGTT (RNA guanylyltransferase and 5'-phosphatase)
- IFI30 (IFI30 lysosomal thiol reductase)
- ALDH7A1 (aldehyde dehydrogenase 7 family member A1)
- RPL41 (ribosomal protein L41)
